Mithralog Ec-7072 Cytotoxic Lymphocytic GSE123777 1
Homo sapiens, Enrichr library RNAseq Automatic GEO Signatures Human

Study: GSE123777
Set type: genes differentially expressed between conditions of a GEO RNA-seq study

Up-regulated or higher (250):
HSPA14, RNF25, H2AX, MTNAP1, MCC, KCNAB1, TENT5C, NUFIP2, SOCS4, C5orf15, HYLS1, CD164, NEU3, MTRNR2L4, DYNC1LI2, ALOX12, GLS, MFAP3, SEPSECS, TOB2, AL023806.1, MTRNR2L6, MTRF1L, TSPYL1, CLN5,
LIN7C, BRD8, PABIR3, MTRNR2L12, CHMP1B, C8orf76, FBXO22, C6orf120, FAM53C, ARL5B, SCAND1, DIS3, GADD45A, ARL6IP6, PPP1R15B, FHL2, LSMEM1, ZNF426, HSBP1, PITHD1, TMEM45A, ZKSCAN5, RPL32P29, CPT2, TOPORS,
ZNF580, ZNF432, ANKRD46, ZKSCAN1, TUFT1, CLDND1, CDC37L1, TYW5, FBXO33, RNF139, JUN, RNF103, DORIP1, CDK9, HSPA2, TBPL1, MTRNR2L1, BBLN, ENC1, H2BC6, RO60, USP53, TM2D3, TWF1, LGR5,
SLC26A5, RNF6, RP11-111F5.5, TAF13, MASP2, RAP2C, ZNF286B, EIF4A2, YKT6, GAN, FAM151B, RIMOC1, NCSTN, RETSAT, CTC-559E9.6, HAUS3, AASDHPPT, ZNF547, DCAF4L1, FBXO45, YTHDC1, MYLIP, MTRNR2L8, POPDC2, HMGCL,
CHCHD7, RPAP2, MARCKSL1, PTAR1, MTFR2, LYSMD3, C1orf50, PNRC2, INTU, VCPIP1, RP11-176H8.1, TSR2, TCF7L1, POU5F1P3, ZNF654, EIF5, NHLRC2, LRRN1, USPL1, NAALAD2, TNFRSF10D, MAD2L1BP, MTRNR2L11, ZNF721, TRAPPC13,
BIRC2, ZPR1, ZNF420, TUBA4A, RAB5A, FASTKD5, EIF4G2, TMED4, TMEM81, PAXBP1, ATG12, NKTR, ZNF160, TIMM10B, RBM15, C12orf57, C10orf95, KLHL12, NOAZFP, FAM91A1, CWC15, MRPL44, CALB1, KIAA2012, EAF1,
IER5, ZNF473, PEX13, MRFAP1, RNF146, ZNF227, UCK1, ZNF222, ITGA2, MED28, RAB6B, ZNF688, DNAJB4, RBBP6, CPSF6, GOLT1B, CCNL1, SRCIN1, RHBDD2, LRTM3, ABHD5, PRPF38A, FGFR1OP2, RBAK-RBAKDN, PLK1,
ZNF766, TNFAIP1, GCC1, KLHL28, SLC26A3, MORF4L2, VASH2, ZNF800, ZNF468, GPR83, B3GNT4, RTL10, MRPS14, TFIP11, HEXIM1, HNRNPA1P59, TET2, ZNF24, CITED2, ZC3H11D, ANGEL2, TOB1, CFAP53, OTUD3, IER2,
SMG8, CCDC174, RCHY1, SIKE1, DNAJB14, RAB12, TTPAL, TMEM128, RBAK, ZNF211, GPATCH2L, FEM1B, MYSM1, ATXN1L, SLC25A18, DNAH10OS, AMACR, CSRNP2, DNAJB13, ELAC1, ELK4, TMEM167A, ASNSD1, AP5M1, C18orf32,
ZBTB43, TBCC, OMG, ZNF425, KLHL15, SUPT7L, MTMR7, ZNF655, RPS15AP36, ZNF773, RP11-104G3.2, RRP8, DNAJC9, C5orf24, PRSS23, TSC22D2, C14orf119, C21orf91, RP11-159D12.5, XXBAC-BPG181B23.6, SPX, FAM76A, ARK2N, NSUN3, MAP3K7

Down-regulated or lower (250):
HDAC4, DCAF6, SND1, BICRA, NUP93, EXOC2, PCNT, PACSIN2, GMDS, ARID1B, UBE2D2, ARHGEF18, CTBP1, ZHX2, PAX5, SH3BP5, UVRAG, CTNNBL1, VAC14, CARD11, CORO7, NAGA, PTPRA, COPG2, RAI1,
UIMC1, R3HDM4, WWP2, TRAF3, PRKCZ, TADA2A, PAGR1, PREX1, GSE1, GNB1, CBFA2T3, REXO1, PHF2, RPTOR, DNM2, TOLLIP, FZR1, PPP6R3, ANKRD27, JARID2, TECR, PHRF1, DPP9, TBL1X, RP11-2C24.9,
CCDC12, CUX1, GRK5, SMG6, AP3D1, CTNNA1, CARM1, CAPZB, MAPKAP1, FOXK1, TRAF7, SBNO2, TMEM39B, UBE2R2, TNRC18, DYM, SMARCC1, TRAK1, RAB11FIP3, CTB-50L17.10, GNA12, ERP44, RIPK1, TBC1D14, FARS2,
RAPGEF1, DTX2, YJU2, ZC3H4, STX8, CASZ1, CAMK1D, DCPS, RAB2A, AGPAT3, SH3GL1, BABAM2, TNFRSF1B, UNK, ELL, GNB1L, CTDP1, CCNY, RAB40C, ARID4B, SMARCA4, PRIM1, FAM53B, ATG7, RANBP3,
AXIN1, ADK, SLC38A10, KDM4C, UTP18, MEF2D, RFX1, SIPA1L3, RIN3, HDAC7, ZC3H7B, ARPIN-AP3S2, RCOR1, DNAAF5, PIAS4, CREBBP, ARHGEF10L, CHST11, NFIC, ACOT7, PPP5C, MAP2K7, PIGU, CFDP1, ACTN4,
MSRA, PSMB7, PTPN2, PRPF6, ZNF414, MRPL27, EEFSEC, STAG1, CHERP, PPP2R5E, NUBP1, NOTCH1, MED27, RBL1, PPARD, GMPS, JADE2, TAF4, UBE2I, COQ8A, MARK2, ITPK1, BANP, NCOR2, FOXN3,
ZNF787, DOLPP1, MCRS1, DHRSX, SEMA4D, PTBP1, MAD1L1, TBC1D22A, RREB1, UPF1, LETM1, CSNK1G2, ERI3, MAP4, AP2A1, STK10, NPHP4, APBB1IP, PARN, STK24, ANKS1A, RXRA, SGTA, ZC3H18, BRD4,
BRF1, ALG8, SNAPC2, MOB2, NT5C2, ANKRD11, ZBTB7A, PEX14, KDM6A, CLEC16A, BCL3, HTT, CAMSAP1, ELMO1, MTA3, CHID1, CMIP, ZFAT, DENND1A, PTPN9, PEPD, PLEKHG1, CRTC1, EHMT1, TTC7A,
CISD3, FAF1, RBMX, PIP5K1C, CYB561D2, PKD1, PAK4, IRF2, PDS5B, SLC38A12, CDK5RAP2, KIAA0930, MBD3, IKZF1, WDR70, ZC3H3, RNF115, AP3S2, PANK4, THAP4, ZFAND3, DIS3L2, ZBTB22, PIK3CD, ADAT3,
RBM38, PSPC1, GALNT2, CHCHD3, NFATC1, TET3, SIL1, PCMT1, PRRC2B, PLEKHM2, NUP210, ELAVL1, EIPR1, MLLT1, MED16, SKI, SMIM7, GATAD2A, MGRN1, MICAL3, TULP4, FAM193A, SH3KBP1, MLST8, VAV2
